# CRCGN012_HEPG2_24H:B06

Organism: Homo sapiens
Source: Harmonizome dataset Carcinogenome Chemical Perturbation Carcinogenicity Signatures
Set type: small molecule perturbation
Association: gene-small molecule perturbation associations by differential expression of gene following small molecule perturbation
Measurement: gene expression by L1000 assay

DMSO perturbation at 24 h in HEPG2 (Carcinogenome)

Increased expression (26):
PNKP, UBQLN2, PPARG, NUDT9, GFOD1, TIAM1, GPER1, AMDHD2, ADRB2, ANO1, TBXA2R, SMIM40, ADGRE5, P4HTM, ABCC5, INPP4B, IKZF1, RPP38, CXCR4, MAMLD1, DDX42, TLR4, IKBKE, VGLL4, HEBP1,
MOK

Decreased expression (20):
TRIB3 PCCB ST6GALNAC2 UGDH CDC20 EIF5 ADI1 IARS2 ITFG1 FAIM WASHC4 RFC2 CDC25B CNDP2 VDAC1 MTFR1 LGMN EGF IFRD2 FAT2
